Set: BRD-K90806964
Species: Homo sapiens
Database: Harmonizome dataset LINCS L1000 CMAP Chemical Perturbation Consensus Signatures
Set type: small molecule perturbation
Association: gene-small molecule associations by differential expression of gene following small molecule perturbation
Measurement: gene expression by L1000 assay

Increased expression (283):
FN3KRP, ZNF391, TSBP1, NPBWR2, RPS6KA6, AGO1, JHY, LPA, FBXO7, SEC14L3, KRTAP2-4, EML3, TRIM44, GPX5, ATXN3L, MYBL1, MCM3, MRM2, SLCO1B3, TMEM109, KCNJ10, POMZP3, MLPH, FOXN1, PPIEL,
GSC2, BMP8B, KCNMA1, STX4, ZNF674, TCIRG1, VENTXP1, GNG13, GNAT3, EIF3D, ZNF287, MMP20, MGST2, PLXNB2, RCC1L, CFAP68, PTDSS1, EEF1A1, CD63, IFNA5, SPATA20, PICALM, RTL8A, GRID2, SDC4,
COL19A1, CYP2C19, PLPP2, PSORS1C1, RAC1, AP2M1, NAP1L4, TGOLN2, TEX261, XRCC6, NELFB, TECTA, MC3R, MAGEC3, NFE2L3, STAMBP, PTPN18, SNRPD3, TRPC5, BCKDK, SLC25A10, PLP2, POU2F3, CCL23, BPHL,
ALDH3A1, NELFE, MED15, ACSM3, ATXN10, RRP7A, RFPL1, SGSH, PRKACA, RGS11, PRPF19, FANCG, FAM135A, CYP39A1, KLHL22, DPM3, GGA2, TMCO6, HS3ST3B1, TJAP1, LALBA, TXNRD3, ZNF780B, SERPINB6, CTDNEP1,
RNPEP, TLR8, TOR3A, CYP3A43, KCNH1, SAMM50, ZNF638, ABCC10, GABRB3, TDRKH, RAB9BP1, TRMU, KPNA6, HGFAC, PAX4, GRM7, KRTAP9-9, UBE2Z, NUP50, CYB5R3, PYHIN1, TMEM8B, ACADVL, GLRA1, HTR1D,
BCL2L13, PLA2R1, PAFAH2, HPS4, PPP4R1, SLC8A1, NAT10, TMEM39B, PHF10, KCNV2, NDUFS2, AMIGO2, POLR1E, DUS1L, ANKEF1, MMP27, ENAH, PXN, RFNG, GALE, MARCKSL1, RDH16, POLDIP3, ASCC2, PPP1R17,
ZNF41, CYP2F1, GCM2, NOTCH2, WWP2, HERC2P3, DNMT1, CLEC4M, CD320, OR1A1, DRG1, SLC25A1, NONO, BAIAP2L2, CISD1, CLTA, SUSD5, LINC00588, PCNX2, HNRNPD, IL10, DYM, NETO2, CUL9, NOTCH2NLA,
PARP16, CHRM2, NPHP1, PPIL2, HK1, MTMR7, MOCOS, TRIM3, XCR1, NR1I3, SUN2, PPT1, ULK2, KRTAP1-3, CD1D, NSUN5, NCR1, LDOC1, MCRS1, HDGF, SRF, TUG1, PPP1R26, SNU13, ZNF80,
CTPS1, IL27RA, CTDSP1, KAT2B, EPHA2, IFNA1, ADGRV1, SCRN1, PSMB2, USP21, NPRL3, SPTA1, VPS35L, SLC4A10, TNP2, CNOT9, GANAB, FGR, GYS2, GFOD3P, SEPTIN9, OGFOD3, HDAC1, RIBC2, KEAP1,
MACROD1, PPIE, CD302, SLC25A11, NPVF, S1PR5, TMEM134, KRT81, ZNF76, CLN6, PRAF2, SNAPC5, CYP3A7, PRAME, ANKMY1, MTRF1L, DEK, RNF32, NFYC, SAGE1, FAM114A1, LGALS13, FOLH1B, FAAP100, ZNF204P,
FLII, C1orf216, DIAPH3, ARHGEF26, LRP5L, EDC4, ARFGAP2, BTD, KLRF1, ANKH, POGLUT1, GAS6, HEXA, ZNF750, ACO1, NSUN7, CTNNA3, KCNV1, ARIH2, INPPL1, G6PC3, POLA2, ZNF532, BTG4, OR2J3,
TKFC, KLRD1, LIF, IGFBP1, CDCP1, BTN3A3, SPO11, HARS2

Decreased expression (173):
RPS10, STMN2, PAMR1, ZNF423, NPY, SLC1A3, STARD13, MARCHF3, HAND1, IL21R, DOK5, PKD2L1, SPP1, TMEM267, GAP43, RHOH, UBE2B, NAP1L3, CDK7, LRRC32, CRYAB, MOAP1, DNAJC6, PHF7, SPIN1,
LAPTM5, CCNH, ENOX1, LRRN3, MAP2, CDH22, OSER1, GOLPH3L, EPHA4, NKRF, SPON1, HOXC4, SLC2A5, PCDHB12, PCDHB3, ATP5PO, CARD8, SYT11, MYO15A, TMEM135, NEFM, RETN, ERC1, PPP2R2B, SYCP1,
ATP7A, ARMCX1, B3GNT2, LAMTOR3, CDKL3, RBM17, WNT8B, PNMA2, SMG1, RPH3A, ARHGEF18, ARID3A, UGT2A3, FRY, MADCAM1, CCNG1, TSPYL4, IQGAP2, BRINP2, RBBP6, CLCN1, SEM1, TSLIG3A, EXTL2, FHL1,
DAD1, ACVR2A, RB1, HIBCH, BAHCC1, HSPE1, CDK5R2, ENDOD1, CORT, MYT1L, PCDHB11, CHGB, CD177, DUSP10, LAMA2, DSC2, SMIM8, EMC7, LPAR3, COQ10B, PCF11, TDRD7, SREK1IP1, CAMK2A, WIPI1,
GPX3, WDR48, CCL22, CTRB2, IGF2-AS, CEP162, OR2H1, TNFSF9, ZNF14, TAF7, ISCA1, OAS1, MAGEH1, C21orf91, SLC37A1, FBLN2, TRIM5, CD164, ZNF124, MAB21L2, TMEM50A, ABHD17B, TRPV2, KCNIP2, POLH,
TMEM50B, ASPN, MTR, UBE2V1, UBL3, KCNJ14, PHOX2B, ANKRD17, ODAD2, LILRA4, JAM2, CHMP1B, TGIF2, MGAT4A, SPINK1, TOGARAM1, TRAK1, ACKR2, LCP1, SOS1, FZD4, ZNF430, SLC18A3, INPP5A, PPP2CA,
CSNK1G3, TTYH1, CFAP70, YPEL5, TLN2, MEF2A, VIPR2, TNFAIP6, ASNSD1, PSME3IP1, SEC23IP, ISG15, PLPPR4, EIF4G3, PKIA, PCBP3, GDPD2, PCDH1, MAP1A, TIGAR, SPRING1, TAC3, YIPF5
